Organism: Homo sapiens
Source: Enrichr library LINCS L1000 Chem Pert
Set type: genes differentially expressed after treatment with a drug or compound
Resource: https://clue.io/

Up-regulated or higher (85):
ACKR4, ACTL8, AHNAK, AK2, AKR1B1, ALPL, ANGPTL2, ANKRA2, AP1M2, APMAP, APOE, ARHGAP28, ASIC2, ASXL2, ATP11A, ATP2B1, ATP2B3, BAP1, BATF, BLTP1, BLVRB, C1QA, C1QB, CA12, CACNG4,
CACNG5, CALM1, CAPZA2, CCL18, CCR9, CD59, CDC14B, CDC40, CDH16, CDK13, CENPS, CLN8, COL1A1, COPZ2, CRABP1, CYP4A11, DCAF11, DCAF6, DKK3, DNAI2, DNASE1L1, DSG2, DSPP, EBAG9, EDEM3,
EIF2D, FAM149B1, FGF5, GABRB3, GABRR2, GAS2, GPX2, HEBP1, HLA-DRA, HLF, HLTF, HOMER2, HTR5A, JPT2, LRRC14, LST1, NALF1, NALF2, NAXD, NFATC3, P4HTM, PIGB, POP4, PPIL2, PRKCQ,
RBMX, RFC5, SH3BP5, SORBS3, SZRD1, TCERG1, TMEM230, TSC22D3, TSPAN3, UBE2J1

Down-regulated or lower (37):
- ADD3 (adducin 3)
- AKR1C1 (aldo-keto reductase family 1 member C1)
- ANKRD12 (ankyrin repeat domain 12)
- CASKIN2 (CASK interacting protein 2)
- CCNC (cyclin C)
- CD81 (CD81 molecule)
- CEP97 (centrosomal protein 97)
- CHD3 (chromodomain helicase DNA binding protein 3)
- CHML (CHM like Rab escort protein)
- CLCNKB (chloride voltage-gated channel Kb)
- CLN3 (CLN3 lysosomal/endosomal transmembrane protein, battenin)
- CLOCK (clock circadian regulator)
- DSP (desmoplakin)
- ELK4 (ETS transcription factor ELK4)
- EP300 (EP300 lysine acetyltransferase)
- GUF1 (GTP binding elongation factor GUF1)
- HOXB8 (homeobox B8)
- IGFBP6 (insulin like growth factor binding protein 6)
- ITGBL1 (integrin subunit beta like 1)
- KAZN (kazrin, periplakin interacting protein)
- KCNK15 (potassium two pore domain channel subfamily K member 15)
- LIN7A (lin-7 cell polarity scaffold A)
- LOC145678
- LRPAP1 (LDL receptor related protein associated protein 1)
- MAPKAPK2 (MAPK activated protein kinase 2)
- NAV2 (neuron navigator 2)
- NOS3 (nitric oxide synthase 3)
- NPBWR2 (neuropeptides B and W receptor 2)
- NR0B1 (nuclear receptor subfamily 0 group B member 1)
- NR0B2 (nuclear receptor subfamily 0 group B member 2)
- OXCT1 (3-oxoacid CoA-transferase 1)
- PHC1 (polyhomeotic homolog 1)
- PLCB3 (phospholipase C beta 3)
- PPP1R14B (protein phosphatase 1 regulatory inhibitor subunit 14B)
- PRR5 (proline rich 5)
- SNHG20 (small nucleolar RNA host gene 20)
- TCP11L1 (t-complex 11 like 1)

Set: CPC016 HT29 6H-benperidol-10.0
